# Negative regulators of sonic hedgehog signalling pathway in NIH 3T3, Sonic hedgehog protein (mouse) 3.2 nM

Organism: Mus musculus
Source: BioGRID ORCS
Library: Brie (mouse) (CRISPRn, knockout, Cas9)
Format: Pool, phenotype screen
Genes scored: 19674
Analysis: MaGeCK
Hit criterion: Score.1 (p-Value) < 0.1
Study: Pusapati GV (2017), PMID 29290584

Screen for negative regulators of the Hedgehog signaling pathway

Hits (3020):
Megf8 Ptch1 Med12 Sufu Pdcd10 Csnk2b Ccm2 Mosmo Mgrn1 Fbxw11 Tulp3 Tlnrd1 Wdr26 Uba2 Rab23 Mettl14 Tsc1 Uba3 Tsc2 Ebf1 Bcor Ube2m Phb1 Wdr82 Kif7
Pten Dr1 Gspt1 Cltc Sae1 Sumo2 Tut4 Creb1 Gnas Rnf7 Emc1 Gsk3b Socs3 Cpsf6 Timm23 Surf4 Drg1 Stk11 Krit1 Drap1 Cmip Rbm15 Dhx29 Xpo7 Senp1
Usp34 Btaf1 Ralgapb Pias1 Phb2 Hgs Alox12b Chchd4 Chmp5 Tlk2 Supt20 Ap2s1 Kdm1a Lsm1 Tamm41 Ypel5 Ap2m1 Taf5l Sp3 Odad4 Nkapd1 Dpm2 Grk3 H2ac13 Hnrnpk
Cygb Dolk Sf1 Yme1l1 Krtap4-9 Triap1 Sstr2 Lsm11 Etf1 Adcy6 Ube2h Csnk2a1 Lsm3 H3f3b Eif3l Or2t48 Med13 Rpp21 Mfsd11 Ubr5 Aida Aifm1 Polg2 Mau2 Nfix
Tmed2 Tbrg4 Tada2b Tfap4 Notch2 Arhgap28 Chmp3 Ppp2r5c Med24 Lrrc59 Ints9 Trmt6 H2ac20 Rps11 Ccdc43 Polr1g Xpo1 H2ac22 Eftud2 Gm20604 Denr Map3k3 Rps26 Hira Mylip
Baz2b Ppa1 Maea Alg5 Ubtf Rbx1 Timm13 Atg13 Krtap2-20 Eif5 Palb2 Ankrd40 Srsf3 Micos10 Cul5 Gas2l2 Gm8267 Prokr1 Tnpo3 Sap18 Hspa9 Kctd5 Romo1 Calr4 Taf7l2
Ube2i Med10 Ikzf3 Paxbp1 Grpel1 Arih2 Bcl9l Elof1 Ints11 Rybp Alg10 Ube2f Qrich2 Clp1 Emc3 Rsad1 Cse1l Smg9 Derl1 Pgs1 Tmem203 Ern1 Rbm33 Dido1 Acly
Vps16 Ptpn12 Bap1 Tafazzin Xpo4 Gna11 Rfc5 Farsb Xlr4a Atp5f1d Dnajc2 Atg9a Zc3h13 Med16 H3c13 Efr3a Fignl1 Larp1 Actl6a Uck1 Gfer Or2h2c Agk Dhx58 Dnajc7
Snx9 Atp6v1b2 Tex10 Cul1 Serpinb9b Trmt61a Ube2o Edc4 Slc39a7 Tcea3 Eif2b2 Tsen54 Hap1 Zfp804a Aebp2 Mtfp1 Chac2 Casc3 Ptges3 Sprr2a2 Cdk4 Atf4 Prpf19 Gsk3a Galk2
Opa1 Sox4 Sppl3 Hes7 Rps7 Ggps1 Mrpl45 Jrk Clint1 Prpf8 Ndufaf8 Sf3b6 Kpna2 Fcho2 H2bw2 Cdpf1 Snrpd2 Ptgfr Rps12 Or2b4 Rtkn2 Styx Dgkz Rps28 Prr29
Itgb1bp1 Efcab5 Nme1 Vps53 Smg8 Rit2 Atf7ip Prelid1 Ei24 Pik3c3 Zmiz2 Oog4 Vmn1r25 Rpl11 Nkg7 Ube4b Barx1 Or2b28 Fcgr1 Krtap4-2 Ly6g6f Prpf31 Pnpt1 Txnl4a H4c8
Aoc2 Nfib Slc28a2b Vmn1r40 Coq6 Ppia Stac2 Guk1 Ror2 Defa28 Gldn Neurod2 Mrgbp Jmjd1c Mtrex Abhd17c Ube2r2 Alkbh5 Setd5 Alox8 Aldh16a1 Zfhx3 Chrm3 Cd180 Faf2
Bptf Sys1 Vps11 Mug2 Atp6v1e1 Zfp418 Psmb4 Virma Fndc8 Hs3st4 Tprkb Krtap2-21 Scarf1 Cramp1 Zc3h4 Pam16 Rmnd5a Mcm3 Msl1 Atp8b1 Smarcd2 Ulk2 Atp10b H2ac6 Pigv
Pgrmc2 Isg20 Ero1a Usp37 Doc2b Gadd45a Asf1a Zfp143 Cmtr2 Rsl24d1 Hdac8 Cdr2l Cyp2c54 Pate9 Ciz1 Krtap9-3 Slc27a1 Atp5f1e Arhgdia Or2b11 Ptk2 Ap1m1 Mab21l3 Nup58 Mtx2
Or5t9 Vkorc1l1 Resp18 Or5d16 Crb2 Mrpl10 Gypc Slc25a19 Arih1 Phldb3 Lrif1 Cd300ld3 Cd38 Ano7 Wnt3a Pik3c2a Ppm1g Prss29 Or2y6 Prcd Pabpn1 2810459M11Rik Tbcc Lsm2 H1f1
Memo1 Sanbr Mrgprb1 Krtap9-1 Ezh1 Cbl Nr1d1 Slc25a10 C1ql1 Pop7 Gbp3 Ddx5 Eif3j1 Sart3 Pramel37 Abcc1 Prrt4 Inpp5k Kif18b Tmem212 Alg12 Tas2r113 Or2y1 Fastkd1 Atp5f1a
Alg9 Ccnd3 Hspb9 Or52d3 Tsacc Emc2 Atxn10 Alg6 Idi2 Alg8 Ewsr1 Rcn3 P3h4 Tnfsf9 Ncf1 Ost4 Snu13 Fam234a 1110065P20Rik Gpr142 Vamp2 Bub1b Kcnip1 Gata5 Or8b46
Vmn1r149 Atat1 Lrig1 Ppme1 Lsm7 Oacyl Mrpl22 Ciao1 Pfn1 Sestd1 Tbx18 Ppif Limd2 Or2t49 Gnai3 Tm9sf2 Shc1 Mrps11 Cnbp Tdpoz7 Gpat4 Chd9 Mst1r Ugt1a6a Cwf19l2
Cdc50a Fam243 Rp1l1 Ctxn2 Klhl15 Krt23 Nphp3 Gys2 Sik2 Taf8 Slc16a5 Pi4ka Gulo Spc24 Dse Rhoa Krtap4-13 Wars2 Depdc7 H3c1 Fhdc1 Bmper Ncs1 Vcf1 Jpt1
Snrpf Acaca Exoc5 Ltbp1 Speer4e2 Zmat5 4921536K21Rik Mrps14 Tal2 Amy2a2 Emc6 Slc72a1 Tmem101 Cldn12 Grm6 Timm22 Clpp Psg25 Cacng4 Krtdap Vmn1r126 Fermt2 Rgs17 Nfatc2 Glmn
Npy Stat5b Parl Cers5 Xkr6 Copz2 Gm904 Cyp4b1 Hao1 Pigl Ybx1 Rbm25 Or5ac16 Panx1 Rps2 Fam114a2 Gm5148 Tmem45b Tnrc18 Tk1 Yipf5 Slfn4 Or4c35 Rpl36 Zfp551
H4c6 Ripply1 Itga3 Hibadh Pcsk9 Spring1 Pfkp Polr3d Tbc1d21 Rgma Smad1 Gh Chd1 Cd79b Gcgr Cyp20a1 Nfil3 Gdpd3 Vmn1r42 Rpl23a Vmn2r47 Gab2 Cept1 Serpinb9e Vac14
Tsnax Gpx6 Sec61g Wnk4 Ccnjl Gnmt Nup88 Tex9 Hmgb3 Map6 Nsl1 Gga3 Ints4 Cyp3a11 Tmem235 Brd8 Srsf1 Laptm4a Edc3 Lama3 Mybbp1a Rmdn3 Vmn2r115 Or2ad1 Mtnap1
Trp53i11 Klra17 Gm3488 Cd300lg Vps50 Cycs D17H6S53E Eif4a3 Gzmk Pdgfra Hexim1 Sacm1l Slc35b2 Nifk Or6c8b Rpl5 Lars2 Kpnb1 Bcl2l10 Dusp18 Caskin2 Or1o2 Or9e1 Helz2 Slc17a1
Adprm Krtap9-20 Cmtm2b Cox7c Aanat Or7g29 Nubp1 Zfp955a Mdp1 Fbxw21 Ctu2 Ppat Cers6 Or8b54 Sap30bp C1d Lasp1 Dek Ccndbp1 Fosl2 Or4c112 Dnajb4 Nipbl Atxn7l3 Rps25
Taf9b Fam120b Hk2 Ppp1r15a Psg21 Kars1 Gm10662 Hoxa13 Erbb3 Fam193b Msantd5f1 Dpep1 Cct4 Rad50 H2ac4 Gale Ywhae Mxra7 Dlg5 Scrn2 Eif4e1b Rps13 Stam Ncbp3 Fpr-rs4
Paqr8 Bacc1 Senp6 Nfx1 Mrpl37 Or5o1 Ube2j1 Mrps12 Snrpe Rgs9 Tbc1d7 Zfp273 Zfp39 Vmn1r209 Pf4 Sinhcaf Mgat4b Akt2 Fam20b Snx22 Brip1 Phip Rpl37 Trem2 Sp1
Or4a72 Tef Hsd17b1 Foxr2 Pagr1a Uvrag Tmed10 Mfap1a H2bc27 B4galt7 Zfp109 Opalin Sox9 Rbbp8nl Cep112 Scamp3 Trp53 Gm4567 Hhex Cntfr Cend1 Depdc1b Ctdnep1 Blvra Dnm2
Phox2b Erp27 Gga1 Mycbp2 Antxr2 Chchd10 Armc5 Plin5 Krt90 Ccdc47 Ilk Tmem52 2310022B05Rik Lypd2 Vmn2r71 Slurp2 H4c11 Cd300ld4 Uba1 Sh3kbp1 Slc7a6 Gm3558 Ppil3 Anapc2 Rmi2
Gins2 Ints10 Rnf185 Timeless Gltpd2 Osm Lrrc75a Tmed4 Tst Zbtb4 Trim43a Tlr1 Pigw Eml4 Or1e21 Ccnc Kctd9 Pkn2 Ebf3 Mrpl50 Zfp112 Chaf1b Zxdc Klra1 Phf23
Rfk Qrsl1 Or2y13 Junb Asb3 Rpl4 Cdc42 Ubn2 Trub2 G2e3 Rnf146 Rps6ka5 Ndufaf1 Rap2a Slc25a26 Ell2 Sap30l Fndc9 Taar7d Erlec1 Ipo9 Socs4 Spag1 Ccl1 Lgi3
Pgm5 Nudt21 Or4c108 Gorasp2 Ogt Mcf2l Cd3g Art5 Clca4a Spout1 Speg St3gal4 Cdyl Mindy4 Nfkbil1 Abca6 Babam1 Rps23 Nxpe3 St6galnac3 Vmn1r70 Srrm1 Cyp2j6 Ptar1 Fam162b
Slc71a2 Or14j3 Rplp0 Reps2 Kctd7 Akap10 Acad9 Epm2aip1 Slc39a4 Ogdh Ca15 Spata31d1b S100a11 Hsd17b2 Tlk1 Krtap8-1 Ush1g Dcun1d4 Ska2 Rprd1b Hnrnpab Spryd3 Arhgef9 Usp28 Ptger3
Copz1 Shisal2b Bmpr1a Plbd1 Coro7 B020004C17Rik Serbp1 Jup Lox Mis18a Irgq Vmn1r58 Mavs Ube2s Ckmt2 Cul4a Ceacam15 Or4a73 Izumo1r Slain1 Fxr2 Or2d3b Lif Timm44 H2ac24
Psmd13 BC061237 Sap18b Xylt1 Rabggtb Arfrp1 Fn3krp Prpf3 Sh3yl1 Pnn Lhx9 Katnb1 Rest Ttyh2 Gid8 Wrnip1 Prph2 Ythdf3 Tmprss11a Mbd6 Slc22a4 Lim2 Elf3 Vps18 Cdk15
Pus7 Sergef Or5af2 Kifc1 H4c3 Zmat3 Sgf29 Or8g2 Zzz3 Siglece Ppp1r3f Chst3 Josd2 Rpp30 Arid2 Entpd8 Gsx1 Gabrb3 Sfxn1 Vmn1r128 Parp8 Lhx6 Gm13276 2310057M21Rik Or14a259
Gak Axin1 Gzmf Atp5mg Mrpl28 Haghl Alkbh8 Edrf1 Celsr2 Zfp979 Gatad1 Rpl24 Ints14 Usp33 Polr2f Ctc1 Kif5a Zfp937 Sema4f Clec2l Krt28 Fbxo24 Urgcp Myh10 Inppl1
Iars2 Mrpl52 Nkx2-4 Lcn9 Gas2l1 Esr2 Fbf1 Ttll9 Cip2a Vrk1 Rec114 Ccdc169 Zc3h12c Xylb Or2y1f Ncor2 Mylk Thbs4 Ace Rexo4 Mrpl53 Clta Zfp746 Dnajc10 Krtap9-5
Adam6b Sun3 Neurl4 Grifin Il1rl2 Evc Mark1 Il7 Rasal2 Ano3 Rrp1 Camp Entrep3 Igsf23 Emp1 Esco2 Pdzd9 Ccpg1 Csnk2a2 Spsb2 D930020B18Rik Rbp1 Bltp1 H2az2 Kcnq2
Ipmk Micu1 Clec7a Pou2af3 Dcaf4 Zfp945 Alg3 Cypt4 Vmn2r2 Pcdhac2 Cst3 Eno3 Vmn1r219 Wnt5b Nxph1 Cxcr3 Krt16 Pmfbp1 H2ab3 Or14c45 Vmn1r160 Cacna1i Ddx21 Hacd3 Cldn34a
Vcl Tff3 Scgb2b17 Lhcgr Nisch Tas1r3 Fzd4 Uimc1 Celsr1 Or8k20 Mettl3 Sc5d Dbr1 Erln Cilp Mettl24 Vmn1r132 Rasa2 Or8h7 Vps39 Dok4 Atp2b1 Rapgefl1 Gprc5a Uqcrc1
Dusp10 Naip6 Actr8 Haus1 Magea2 Mog B3galt5 Fnbp4 Zbed3 Mrps18a Emid1 Umod Ring1 Lrrc37 Cep295 Smad4 Tcap Nrbp1 Klhl31 Marveld1 Hspa5 Or4b1 Myo1g Yars2 Cnp
Rps15a Rps6ka3 Prkar1a Hrc Abcd3 Rhebl1 Flt1 Vmn2r29 Cryz Arhgap11a Bysl Wdr3 Evi2a Vmn2r28 Tafa4 Or4a74 Hoxc13 Gsdma Lancl1 Ccdc92b Slc5a3 Ncr1 Fkbp3 Kif18a Clns1a
Tcf20 Usp14 Or7g20 Lyrm9 Pelp1 Kng2 Ebag9 Cldn34b2 Snrnp200 Smpd1 Khdrbs3 Zfp212 Spty2d1 Map1s Dpp6 Bicdl2 Or6c202 Or4c116 Abhd18 Htr6 Vmn2r23 Mad2l1 Map3k15 Nckap1 Arhgap40
Ppm1m Ankrd11 Upk2 Adap2 H2ac15 Hrob Il12rb1 Zfx Acta1 Crb3 H1f3 Fam8a1 Gde1 Dsg1a Rnf135 Gm5622 Exd1 Pfdn5 H4c18 Npffr2 Rbm39 Nktr Ccdc8 Gnl2 Hmgb1
Vta1 Bhmt2 Frey1 Ddx51 Adamtsl4 Top2b Pde10a Reg3a Ifi35 1700010I14Rik Chl1 Sp9 Mpdu1 Lce3d Pea15a Med1 Kcnj12 Phf3 Cdipt Zfp1009 Acta2 Prkra Lce1h Kbtbd7 Klc3
Fam149b Zfhx4 Atp5f1b Kif13a Krtap2-22 Mtor Ufd1 Msantd5f7 Zpbp2 Gm10220 Dtd1 Gatd1 Fam124a Uchl4 Ahnak Zscan29 Cr1l Bpi Smpd3 Vmn1r60 Aftph Sf3a1 Ehf Ccdc33 Fnbp1l
Ppp1r10 Fmod Coa3 Plxnc1 Rnf113a2 Opn1sw Traf1 Creb3 Lrrc19 Rsl1d1 Upk3a Igfbp1 Or4f52 Klf3 Pnp Ninj2 Efnb2 Elp2 Nipsnap3a Emg1 Oas2 Tbcel Zfp354c Trim30d Btbd35f28
Serpina7 Ccdc177 Or5j3 Cdh15 Or8b1b Pola1 Cd300a Rnf222 Slc30a1 Rgp1 Kcnh3 Trim39 Ifi47 Or2ag17 Flcn Mre11a Zbtb35 Slc43a2 Arv1 Acnat2 Mtnr1a Dppa1 Recql5 Plch1 Rnf11
Clec4b1 Smim12 Hc Gkn1 Prl2c3 Tnip1 Kcnj10 Vps33a Nf1 Unc119 Dlgap4 H2bc12 Trp53rka Emc7 Scgb1b7 Krt15 Wdr11 Rnaset2b P2ry1 Icam2 Lcn10 Slc25a37 Ift70a2 Senp3 Zfp281
Serpinb3a Cyba Mpp2 Gsx2 Syngr1 Kctd16 Or52ac1 Slc43a3 Bcl2l12 Prelid3b Cdc42ep4 Cds2 Arhgap1 Frem2 Ttll12 Dnajb6 Nudt4 Arsa Wfdc18 Omg Scn2b Epop Krt18 Ric8a Frmd7
Aadacl2fm1 Prrg4 Abcb7 Mark3 Cdk2 Or13a20 Cdca4 Tsnaxip1 Gm525 Ccl11 Mocs2 BC051019 Dcaf7 Mrpl27 Ear10 Osbpl11 Surf6 Vat1 Cisd2 Or10al5 Satb1 Sptan1 Smc1a Cog6 Srgap2
Aqp2 Aspdh Osbp2 Prlr Ube2q1 Snrpg H4c9 Dmpk Otud5 Atp5f1c C1qtnf2 Pmepa1 Atp5mc1 Morn1 Fbxl6 Bcl3 Adgrg6 Dpagt1 Tbl3 Vmn2r41 Sbk2 Scgb3a1 Ubox5 1700010B08Rik Entrep1
Ipo7 Gabarap Ube4a Plec Eea1 Mcts1 Homer3 Pus1 Nherf1 Ss18l2 Dhps Ccl2 Ctnnbl1 Capn15 Timm17a Pcbp3 Or4g7 Mtif2 Rgmb Uncx Unc119b Trim43b Nat10 Ampd1 Prg4
Phaf1 Fgf1 Capn1 Peli1 Nacad Slc4a8 Xylt2 Wdfy4 Atg4c Gpr174 Dhx57 Oit3 Vmn1r178 Sesn1 Emilin2 Itgb8 Asic5 Ivd Yipf3 Sco1 Wap Ssr2 Prss50 Atp5po 4933430I17Rik
Map7d3 Chmp4b Igfbp4 Unc5cl Pcyt1a Eif3k Mrps10 Myzap Tbc1d8 Asph Or6n1 Gapvd1 Aars2 Cox7b Sox12 Acot4 Zfp992 Cav3 Smad5 Cxcr2 Pramel47 Arhgap32 Rhox3g Nmbr Oard1
Ubash3a Oas1a Defb1 Or5p54 Ptprs Sfxn5 Tmem170b H2bc13 Utp14b Sack1f Or2ak5 Foxf1 Bcat1 Ccdc57 Clec16a Trh Ccr2 Prkacb Avp Krtap31-2 Purb Mrnip Trappc2 Atp2c1 Adgrf3
Apool Ddx52 Kat7 Dolpp1 Phyh Krt39 Ttk Cpb1 Ubtd2 Cryge Sipa1l1 Lrp2 Mtcl1 Tagap Samm50 Xpnpep2 Rogdi Or51f5 Adgra1 Lcn5 Rbis Or4c118 Pkd2l1 Strada Atp6v1b1
Foxp2 Slc7a11 Tsks Ftcd Tpbpa Praf2 Fh1 Gon7 Rnf186 Hoxb2 Sox30 Dbnl Or4k42 Lyve1 Pold3 Vmn1r158 Mypop Oxsm Or5d18 Syngr3 Tgif2lx2 Ugp2 Pggt1b Acsl6 Gpc5
Srd5a3 Epc1 Thbd Ddx27 Elmod3 Cfap74 Map4k4 Dclre1b Nup133 Stxbp2 Pdgfc Nav1 Tm9sf1 Slc7a13 Trim38 Or1p1c Hnrnph3 Arl13a Slc12a6 Pelo Or7e173 Pcdhb2 Psma7 Lingo3 Pik3ip1
6430571L13Rik Or2bd2 Ctdspl2 Atf7ip2 Trip10 Bcam Sec22a Spata31e3 Blk Ppp2r1b Naa30 Ctsg Serpinb9g Rasd1 Abca13 Tex19.2 Hs3st6 Tmem65 Mmadhc H2-T3 Plcd1 Ache Larp1b Ddx28 Osr1
Rsf1 Slc25a15 Carns1 Fbxo48 Bzw1 Eif1ad Slc35h1 Dcun1d3 3110082J24Rik Zfp609 Dimt1 Ndrg1 Wrap53 Krtap4-6 Mrps28 B230217C12Rik Tada1 Csf2ra Lipc Kbtbd2 Plcxd3 Pde6g Cpxm2 Rab4b Txn2
Scp2 Mtfmt Rps9 Vmn2r54 Zfp120 Ctse Zfp787 Phc3 Phf11a Bod1 Sema3e Rasgef1a Rbm42 Hcn4 Kctd2 Or10d3 Slc5a6 Letm1 Ezhip St6galnac1 Myo1e Klra2 Erlin2 Pcbp2 Prlhr
Sptlc1 Kcnn3 Capza2 Chd5 Smim10l1 Bola3 Nrg2 Zfp808 Mrps15 Pole4 Hdac5 Kifc5b Ints13 Zc3hav1l Bcl2a1a Lysmd3 Ngdn Arpc1a Setd1b Asb14 Lcn4 Ankrd60 Or5ac20 Gpr63 Phlpp1
Stxbp4 Tasor Dcun1d1 Dydc1 Ccl5 Syndig1 Stat6 Rpl34 Pmp2 Trpm4 Far2 Klk7 Or6k6 Ddx56 Tirap Twist2 Cstdc5 Zyx Tkfc Cyp2d12 Cxcl14 Igdcc3 Phgdh Pigs Ccdc6
Acoxl Rft1 Tma7 Sertad4 Igf2bp2 Elp4 Max Pigyl Pex7 Apoo Mrpl12 Sirpb1c Pitrm1 Gria4 Xrcc4 Dnaaf9 Stk32b Tubal3 Ina Synpo2 Cntf Bhlhb9 Krtap13 Prkcq Ltap1
Rftn1 Tusc1 Mtg2 Evpl 1700129C05Rik Amy2a5 Unc13d 6330409D20Rik Ptprq Vmn1r14 Gbx1 Or6b6 Fbxo44 Dicer1 Or13d1 Stat4 Sdk2 Tlr13 Wfdc16 Rabl6 Gch1 Vmn2r38 Itih3 Tmem86a Frmd8
Armc7 Stt3a Dennd2d Snapc5 Lpar5 Ptprcap Jph2 Plin3 Or4c101 Sertm1 Lama4 Ccdc127 Vgll4 Brat1 Or51s1 Gmps Mims1 Aarsd1 Pck2 Wtap Sdf2 Rad23b Or4c105 Pla2g4e Chst1
Igf2bp1 Thra Copb2 Psph Or5k8 Ptpn22 Adamtsl1 Exosc8 Fam187b Or1n2 Rhox4a Nutm2 Mrpl43 Perm1 Anks3 Hipk3 Nacc2 Snai1 Slx Nhp2 Gsdmc4 Mink1 Snrnp27 Elovl4 Retsat
Slc31a2 Krtap3-1 Cacng5 Or1e19 Ptms Rps14 Hmgcs1 Ccn4 Vmn2r32 Elmo3 Dbi Mrpl57 Rpl19 Arrdc1 Emc10 Cfap57 Abcg8 Wdr27 Morc4 Marchf8 Slc1a4 Pnpla2 Cldn5 Klhl3 Cntnap1
Lsr Ms4a1 Chchd7 Dsg4 Rab9b Rad21l Abcc12 Atp6v1g2 Lemd3 Ybx2 Tac4 Rhbdd2 Or51g2 Angptl4 Scn1a Cnih1 Rdh10 Scml2 Ap2b1 Hspb7 Prl5a1 Il23r Zfp438 Trim68 Taar7b
Psg16 Muc5b Trmt10a Pisd Map4 Capza1 Cfap68 Or5p81 4930564D02Rik Hmg20a Six5 Kif6 Supt3 Serp1 Ctdsp1 Acsbg2 Ear14 Foxp1 Lrrc8a Taar6 Mgarp Serpina1b Tmem243 Parp4 Nt5c3
Utp25 Plekhj1 Fgf15 Sag Or14j2 Grb10 St8sia5 Cmah Filip1 0610030E20Rik Vmn2r91 Vmn1r217 Ap4b1 Cmtm3 Il22b Fem1a Fbxo43 Mrpl14 Xkr9 Stard10 Vmn2r5 Mrpl41 Syt9 Vps52 Cnksr1
Nfrkb Stk25 H1f4 Ier3 Scamp2 Grm8 Bglap2 Zfp292 Gse1 Brms1l Dock6 Tex28 Ercc1 Fbxo39 Mthfd1l Pcdh7 Ceacam9 Sapcd1 Tgfbrap1 Vmn2r82 Tbc1d22b Esp34 Fdx1 Gys1 Or2y8
Tcl1b5 Itga2 Macf1 6030458C11Rik Irs2 Adam17 Vmn2r12 Tmem160 Gskip Rptor Vmn1r203 Gabrq Erp29 1700008O03Rik Ptpn21 Pcdh9 Kmt2c Ubald2 Baiap2l2 Hp Abcb1a Septin8 Ppp2r2c Wee1 Tgfbr1
Heyl Rep15 Psmb1 Erbin Krt31 Vmn2r120 Srsf7 Vmn1r27 Minpp1 Hcrt Ggt6 Or5p78 Zfp867 Mfsd2b Ap5s1 Cenpf Cat Abr Xk Lypd6 Atp5mc3 Magohb Mamstr Mtfr1 Apol9a
Pacsin3 Ndufb8 Cfap53 1700011L22Rik Ctss Klhdc8b Tatdn3 Syt3 Grn Aph1c Zfp317 Rpl28 Haus2 Cd300e Vmn1r173 Meis2 Krt25 Apoc1 Vmn2r76 Zbtb32 Ndufb11b A430005L14Rik Arl4c Slc35b4 Cc2d1b
Slc35f1 Zc3h3 Edaradd Nckap1l Defb39 Naa38 Suz12 Acp4 Cst12 Cd200r2 Sv2a Ggct Stx18 Cdh4 Ssc5d Obox2 Ist1 Me2 Glce Utp18 Btbd35f4 Pex12 Ramp3 Syt11 Or5b3
Prl2c2 Sv2c Kcnh5 Tor1aip2 Spata1 Hes3 Zbtb34 Nap1l2 Gm382 Ptprz1 Cblc Stx6 Kdg4 Noxo1 Wdr95 Ccdc14 Tomm40l Prl7c1 Mrpl19 Ca2 Ugt2b1 Zer1 Bnip5 Arl2bp Cylc1
Cdk5rap3 Or8d2b Tmem50a Ppp1r16b Uqcrq Srp54a Ube2l6 Hps3 Slfn8 Slc25a46 Grik2 Dcp2 Il36b Per2 Tmem209 Fdx2 Parp1 Msh2 Mylk2 Tmem256 Bri3 Eif2b1 Hoxd10 Ly6g5c Endod1
Evi5 Zfp740 Ece2 Flvcr1 Rnft1 Slc26a9 Poglut1 Vmn1r223 Timm50 Rtn4r Msmb Sema6c Ilrun Acsl3 Prdx1 Zfp248 Krt20 Sf3b4 Mtus1 Ldlr Or6b9 Acot2 Irag1 Wdr6 Cyp2c65
Idnk Robo4 3110009E18Rik Krtap5-20 Adamts10 Rab11fip3 Fzd3 Ghrhr Ace3 Mmachc Hsd17b7 Apoa5 Tmem242 Gm44501 Slc39a2 Sugct Mtdh Sox8 H2bc14 Tas2r134 Try5 Acox1 Ddx46 Yrdc Kcnv2
St6galnac4 Or13c7c Hmox2 Igll1 Ugt1a5 Mycs Or2a20 Cldnd1 Rhbdf2 Lipe Tmem221 Cers4 Ecm1 Noct Saxo2 Or2ag19 Nkain4 Ctsc Xrra1 Ipo4 Dsg1c Pla2r1 Cnot6 Samd4 Exog
Sart1 Ccng1 Lmo1 Nat8f3 Or7a41 Dnajc15 Slc38a5 Ghrl Or1o3 Smg1 Lyzl6 Mrgprh Cfap73 Suox Ccdc106 Zmym2 Fasn Pcnx4 Pttg1 Dtx3l C7 Arpin P2rx1 Pnkd Mrpl20
Rexo5 L3hypdh Cryba1 Cdt1 Or4p8 Slc2a10 Tafa5 Or5p76 Fnta Kpna4 Rbmxl1 H2-M2 Mb21d2 Casp1 Tpd52 Abca4 Naf1 Rgsl1 Ythdc1 Or5p5 Hal H1f5 Herc6 Krt14 Spag5
Skint5 Mrpl44 Zfp454 Meioc Zkscan4 Gbp7 Or5b111 Atg4d Arhgef26 Lgi4 Or4c100 Alox5ap Zbtb40 Inpp1 Bmal1 Suv39h2 Ehmt1 Or5au1 Bag6 Mrpl46 Kel Gps2 Mybpc1 Or1e22 Tex22
Ap3d1 Zfp827 9530002B09Rik Gcm1 Wfdc13 Tefm Itm2a Lyst Lats1 Tppp Nr6a1 Mybphl Apmap Cdc42ep1 Or52e19 Hccs Slc22a6 Nfxl1 Mitf Thy1 Defb36 Ttc21a Them7 Or10ak14 Faiml
Or2d4 Smim1 Rbm8a Or1a1 Brpf1 Nags Pdx1 Pklr Fancb Gal3st2b Nudt9 Vmn1r35 Fgf7 Tas2r135 Fam78a Bbx Slc17a4 Bcl9 Gm13283 AW209491 Sebox Tagap1 Tbc1d2b Sdccag8 Gcm2
Or7e174 Ptcd2 Sat2 Clec4a4 Crbn Abca1 Krt35 Or5m12 Vsx1 Mfsd1 Setdb2 Ms4a13 Lta4h Nbas Mat2a Rhoc Aff3 Mrpl42 1700020A23Rik Ifnlr1 Lin54 Vmn1r171 Bckdha Glipr2 Rtn4
Lxn Or52b4 Slc9a4 Ttll7 Tdrd3 Pm20d1 Stradb Stk35 Fam170b Ptcra Rhcg Cspg4 Itga5 Cdkn1b Sowahc Sub1 Proser2 Map3k19 Efna3 Hoxc4 Crxos Tlcd2 Acp2 Tdpoz9 Kit
Calcb Krt34 Mmp9 Ackr5 Rabl3 Or8k3b Or1e30 Nol11 Pde5a F830016B08Rik Thap12 Spink8 Vmn2r44 Pip4k2a Cfap70 Hmbs Cdx4 Huwe1 Zscan2 Epha3 Myl1 Zfp652 Nucb2 Mfsd8 Cyp3a41b
Thap1 Tpd52l2 Abhd4 Dcaf1 Pcdhga7 Chfr Vps26a Or11g24 Cnnm3 Tex26 Ints3 Cdhr1 Ddx41 Stard3 Bms1 Tas2r116 Pcdh10 Cimip5 Zfp451 Txnrd2 Hao2 Tnfsf13 Cd209a Neurod4 Slc24a4
Greb1l Selenok Or52h2 Atxn7l2 Casp8ap2 Csrp1 Gpr85 Fbxo17 Il5 Bace2 Slc67a2 Adgrb1 Asb15 Asap1 Evx1 Tmem95 Ostc Myo16 Paqr5 Slfn14 Fbxw28 Tmem52b Or2y12 Zfp512 Pkp4
Mvb12b Serpine3 Or1e32 Wdr12 Sephs2 Zfp2 Wdr86 1600014C10Rik Nxph4 Marchf7 Gtpbp3 Tmprss12 Asxl2 Rnps1 Pik3r3 Hspbap1 Or4c107 Lsm14b Nek9 Tyrobp Tmem175 Or8g50 Slc4a5 Hbb-bh2 Slc2a3
Garnl3 Plcd3 Defb11 Cisd3 Gabra3 Tubg1 Samd10 Megf10 Or52r1 Or2ag18 Zfp51 Or51a43 Pde4b Ifnab Crip2 Hnf4g Vps54 Atg14 Syna Or5k17 Fbxl18 Spaca4 Abcc4 Atp13a5 Krtap9-21
Palm Ralgps2 Wdr73 Jade3 Miga2 Rsph3b Zfp266 Rap1b Npl Maip1 1810009A15Rik Frmd4a Ublcp1 Ddx6 Tmem182 Mtcl2 Ccdc85a Accsl Tox3 Slc4a9 Zfand1 Babam2 Zfp961 Scn5a Slc17a3
Igtp Or8j3b 3830403N18Rik Ppp1cb Lct Comtd1 H3c4 Or5v1b Mmp16 Nfkbiz Nsd1 Aloxe3 Grik3 Adra2b Krtap12-21 Mrpl47 Sf3a2 Defb37 Niban2 Siah2 Prmt3 Sec13 Slc4a1ap Ptdss1 Tpbg
B4galt3 Cry2 Mrgprb8 Dhfr Adamts17 Samtor Rbpms2 Lgals2 Or51ac3 Or5m13b Amph Tmem141 Ugt2b35 Naa35 Shisa8 Or4f7 Mtcp1 Sox15 9230112D13Rik Tuft1 Epc2 Cnbd2 Rarres2 S100a13 Tmem114
Hook1 Tiam2 Scg2 Mapda Mrpl16 H2bc15 Sis Gpr20 Ankra2 Taar7f Tlcd1 Llgl2 Wasl Rilp Ramp2 Whrn Triqk Nckipsd Or8b9 H2bc18 Ccar2 Cope Paxip1 Ap5z1 Eif3f
Brsk2 4932414N04Rik Vmn2r52 Shtn1 Tmem9b Adra1b Timp1 Cyp4f13 Fam72a Adgrv1 Zpbp Nlrp4e Cep19 Polq Gns Gprc5b Or10w1 Creld1 Elp3 Riok3 Cdh11 Vars2 Lpcat2 Trdmt1 Bst1
Cox11 Cyp7b1 Gpr25 Htra1 Zfp612 Kcna4 Zdhhc16 Or4p18 Hapstr1 Acvr1 Rad1 Fcgrt Ak1 Prpf40b Ppt1 Or7a36 Lrrc3 Ppp1r18 Gabrb1 Nom1 Ppp1r26 Kcnk2 Siah3 Lsg1 Snx5
Phka2 Tcf25 Tekt1 C2cd2l Sgms1 Cab39 Semg1 Or6c33 Srp68 Zfp523 Acadvl Grb7 Npff Tgfbr3 Itga6 Piwil1 Gstm5 Sucla2 Hrh1 Taar7e Spag8 Amtn Tjp1 Saal1 Mcidas
Ermard Dpm3 Cd46 Lrwd1 AU022252 Serpina1a Chrna7 Tff2 Trim36 Bag5 Tacr1 Or8k21 Cenpm Slc16a13 Sod1 Tmem273 Gm5796 Cutc Mapk8ip2 Prl3d1 Xpo6 Ak5 Sfrp2 Pcp4l1 Slc22a3
Hs2st1 Slc25a36 Cep250 Aar2 AI593442 Cyb5d2 Sptlc2 Fmc1 Upk1b Usp54 Tnnt2 Washc5 1700037C18Rik Map7d1 Arhgap15 Ccdc74a Actr2 Mrpl38 Trim60 Fgl2 Cfap144 Six2 Dok5 Lrrn3 Dus1l
Timd4 Vezf1 Plcb3 Klrc3 Vmn2r61 Awat2 Chmp2b Atp1b2 Cyp4a29 Sh3pxd2a Lhfpl4 Or4c120 Pth Sipa1l2 Nap1l5 Ankrd29 Pdha2 Pramel48 Arln Neu2 Fgf22 Psmc3ip Ifi202b Tmod3 Rnf112
Stxbp5l Tmem178b Uqcc1 Dlgap5 Urad Zfp953 Iqcf5 Angptl6 Grb2 Cntd1 Hes6 Timm8a1 H2bc9 Nes Drd3 Ankrd53 Ntsr1 Ercc6l Susd6 Gbp4 Or2d3 Lcn12 Magee2 Lhfpl5 Or2r2
Kcnab1 Sdad1 Atxn2l Naxe Igfbpl1 Gcnt3 Slc46a1 Prss44 Prpf6 Or9r7 Adissp Cluh Atp1b3 Peg12 Agbl4 Shoc2 Vmn2r100 Sec24a Tff1 Tmem208 Smpdl3b Zscan4c Pclo Adtrp Baz1a
Hoxb7 Eva1a Pitpnm3 Nomo1 Lum Pcyox1 Lce1k Cep192 Mdfic2 Otos F2rl1 Gtpbp4 Or1af1 Krtap1-5 Vmn1r135 Or5p51 Dele1 Nol6 Zbtb7b Tgif1 Lingo4 Sult1c2 Clec2e Homez Tro
Fcer1a Arcn1 Mbd5 Vmn1r214 Eri1 Ssxb8 Kcnq1 Arl2 Azi2 Amy2a3 Slc6a20a Or4a39 Efna1 Dusp9 Tbca Serpina3n Taf6l Rrp8 Or1e1 Cftr Pdzd2 Map2k6 Tas2r118 Smarca2 Smtn
B4galt4 Ces1d 2310002L09Rik Extl1 Ankfn1 Tcea2 Rnase2b Htra3 Pot1b Pabpc1 Hmces Fgb Sult1e1 B3gat3 Prc1 Nae1 Ssh2 Sprr2d Tipin Fam180a Mthfs Npm2 Tmem126b Gas1 Clip3
Senp8 Kcnab2 Serpinf2 Utp6 Pemt Zfp846 Efemp2 Mfap2 AY358078 Cd300ld5 Slfn9 Rhod Zbtb37 Itprid1 Mrps5 Usp20 Zfp128 Trim16 Wfikkn1 Agrn Casp12 Fcrl5 Tvp23a Rhd Spink10
Terf2ip Or5b102 Ndc80 Cytip Septin11 Kif2b Dhx8 Cd300lb Ammecr1l Arhgef7 Il17ra Cebpz Mettl25 Fbln2 Myl4 Llph Iba57 Mcm7 Kbtbd13 Ndufa11 Iqck Etfdh Mark2 Map3k21 Atad5
Taf11 Gzmg Msantd5f6 Igsf11 Cnksr3 Ppil6 Agxt Igsf5 Myoz1 Glycam1 Mmp27 Esyt2 Akap12 Or13a19 Sema3a Reln Or4c3 Slco6c1 Ash1l Gm20747 Gata4 A1bg Limk2 Sumo3 Tasl
Vmn2r10 Glt6d1 Mxra8 Septin9 Pin1rt1 Bnip3l Pfas Hid1 Sycp2 Tbx2 Phf8 U2af2 Mtnr1b Ggt7 Lamc1 Ankfy1 Vmn2r3 Zcchc12 Adam29 Dcaf12l2 Vmn1r241 R3hdm1 Rab27b Col20a1 Gsc
Or2y15 Or5m11b Prb1a Adora2b Ccnyl1 Or2v2 Txlna Syt5 Cfap52 Meox2 Wdr41 Mepce Snrk Slc25a45 Or5m10b Cyp2d34 Stat3 Sprr2k Tmprss11c Vmn2r8 Marchf10 Bid Zc3h15 Bloc1s3 Vmn2r31
Cfap161 Ube3a Vmn2r26 Elp5 Or5b99 Atp2a3 Myh15 Cpxm1 Rnaseh2b Adam32 Slc39a8 Plekhg5 Traf3ip2 Ivns1abp Kcnc3 Impdh2 Lyar Cnksr2 Bud13 Tnfaip8l1 Mrps17 Col8a2 Vmn1r120 Akap9 Tedc2
Scyl1 Adam10 Cmtm4 D2hgdh Aip Mvk Sgsm2 Aifm2 Mtmr2 Fpr1 Cwc22 Nod1 Wnt8a Tceal9 Dmxl1 Caln1 Nlrp10 Fam161a Krtap1-4 Ankrd27 Serpinf1 Marchf2 Pcdh8 Or13p8 Dnai2
Gjd2 Ermn Sting1 Slc39a6 Slc9d1 Col9a3 Smim23 Vgll1 Lypd8l Stxbp6 Atic Trip6 Trappc2b Hephl1 Kcng3 Psca Ggcx Pidd1 Pa2g4 Pdlim4 Rhobtb3 Aggf1 Vmn1r54 Mcu Tacc2
Rere Fgf11 Cdc37l1 Or1ak2 Foxq1 Ttc5 Slc17a2 Mrpl40 Wwox Epb41l3 Tchh Or6c88 2410137M14Rik Zfp92 Nxph2 Abcg3 Mgat5 Sox10 Zfp354a Fbxl21 Rundc1 Lta Vmn1r151 Irx4 Fam168a
Sult2a1 Pim3 Ier5 Sh3bgrl Ndufs7 Gosr1 Sbf1 Caap1 Zfp28 Dnah7a Zbtb41 Helq Cd200 Tax1bp3 Mpzl3 Dctn6 Them5 Hs3st3a1 Sost Hbp1 Hnrnpf Il12rb2 Slc30a2 Mrpl33 Ngfr
Acsf2 Eml1 Stfa2 Rilpl2 Cd27 Zfp428 H2ab2 Spata21 E2f5 Wfdc15b Pou3f3 Sft2d2 Cpsf7 Or10j3b 9430038I01Rik Slc30a5 Islr Pofut4 Pes1 Klhdc10

Cells: NIH 3T3 (Embryonic Fibroblast Cell Line)
Setup: Ligand Exposure, 24 Hours, Sonic hedgehog protein (mouse) 3.2 nM
Phenotype: regulation of signal transduction phenotype
